Set: CPC006 A375 24H-curcubitacin i-10.0
Species: Homo sapiens
Database: Enrichr library LINCS L1000 Chem Pert
Set type: genes differentially expressed after treatment with a drug or compound
Resource: https://clue.io/

Up-regulated or higher (175):
A2M, A4GALT, AASS, ABCA5, ABCA6, ABR, ACTL7B, ADAM23, ADCY2, AGGF1, AK2, AKAP8L, AKAP9, ANKRD10, ANP32A, ANP32E, ANXA4, AOX1, AP2S1, APOE, APOO, APOOL, AQP1, ARC, ARF3,
ARHGAP12, ARHGEF3, ASRGL1, ATOSB, ATP1B1, ATP2B3, BAP1, BIRC5, BSPRY, BTF3P11, C11orf71, C5, C6orf62, CAPN10, CBLL1, CCDC59, CCDC6, CCKBR, CCL25, CCND1, CCND2, CD44, CDH3, CDK11A, CEACAM1,
CENPF, CEP104, CHAF1A, CLPB, COL4A3, COPZ2, CRKL, CTBP1, CYLD, DCAF4, DDX28, DHX40, DICER1, DNAJC24, DSTNP2, DTNA, DYNC1LI1, DYNLT3, ECH1, EDEM3, EI24, ELAC2, ELF5, EZH1, FBXL12,
FBXO9, FERRY3, FLAD1, FNBP1, FOXC2, FOXRED2, FRY, FTSJ3, GALNS, GIN1, GK2, GPR107, GPR50, GPR75, GRK3, HAVCR1, HEMK1, HFE, HIGD1B, HIGD2A, HIVEP3, HLF, HNF4G, HOMER2, HSD17B11,
HSP90B1, HSPH1, IGHM, IGHMBP2, IRS4, ITGB1BP1, ITGBL1, IVNS1ABP, JPT2, KCND3, KIF5C, KRT10, KXD1, LAP3, LOC57399, MAPK1IP1L, MARS1, MELK, MLEC, MOCS2, MPC2, MPIG6B, MVB12B, MYCBP2, NOX4,
NPHP4, NPM1, NR0B1, NR0B2, NREP, NUSAP1, OAT, ODR4, OGFRL1, P4HA2, PAGR1, PCM1, PHGDH, PPP1CC, PPP3CA, PRCP, PTK2B, PWP1, RAD50, RASGRP2, REG1CP, RFC2, RGS9, RHOV, RNF167,
RTN3, SLC27A3, SYK, TACR1, TAF1A, TBC1D1, TCERG1, TCF3, TGFB2, THY1, TJAP1, UBQLN2, UBTD1, UTP14A, VWA7, WASHC3, XPO7, YME1L1, ZNF512B, ZNF586, ZNF783, ZNF79, ZNHIT2, ZNHIT6, ZW10

Down-regulated or lower (313):
DHRS2, ZNF821, IL6, ADAMTS2, ABHD5, DNAH3, CLUL1, AP1S1, CTNNA1, TEDC2, ANKRD13C-DT, CEACAM5, HOOK1, AQP1, FXR1, COPZ1, CUL4B, TNFRSF4, FRMPD4, ACOT7, APIP, TGFBR2, CD47, CD84, CCZ1,
DEGS1, ADGRB3, PSMG1, EPHA4, GCAT, CACNA1I, ACTR5, TRMO, CENPA, CSNK2A1, KCNN2, DPF2, ATP8B2, TIMM17B, KIFBP, COPE, COL16A1, AMACR, CDK10, PRKACA, CNTNAP1, KDSR, FXYD7, ARMC8, SUGCT,
GTF2A2, BCLAF1, CARMIL1, C14orf93, POU4F2, GPLD1, PEBP1, HBB, PLSCR1, CALM3, LRRC41, CADM4, PCM1, CPNE3, CD27, CYP1A1, PTPN1, NDUFS3, BLOC1S1, TOR1A, ADAM5, HNRNPC, ZNF593, CCL5, TOP2A,
RPN1, FLJ11292, CDH18, CDC5L, AP4S1, GRK3, STAT5B, LINC00574, SHC1, HTRA2, GYG2, PIK3R3, ABCD1, GTF2A1, CD86, FUBP1, ST3GAL5, DPT, SMARCA4, HLA-DMA, DUSP3, DCK, CNOT4, HS6ST1, GHR,
ZMYM2, APAF1, EVA1B, MACF1, EIF5A, ABHD2, CES3, POP4, CCL18, CDC16, PIGB, SKP1, ATF7IP, FH, APPBP2, IKBKB, CASQ2, DNAJC1, H2AC8, RAC2, DNAJC9, CAPNS1, FXYD6, HNRNPL, FGF18,
CABP1, H2BC8, RPL39L, PTK2, EHMT1, TJP1, OXCT1, CAPRIN2, FGFR1, CHIC2, SLC39A4, RRN3, CLIC4, CALM1, SYNRG, FAM222B, FERMT2, EGFR, HCN2, CDKN2D, DLK2, ASB1, AKTIP, AP1S2, CLTCL1,
CLXN, GNAS, BLCAP, ASAP3, ADO, ATP5MJ, CYP2D6, CD6, NALF2, ELMO1, ATXN7L1, HFE, PUF60, DAXX, HDLBP, H2AZ2, ABCF2, GAB2, CD320, CCDC92, EYA2, DBN1, CMPK1, RUVBL1, HNF4A,
IKBKE, HMGCS1, GUCY1A2, NPRL2, MIR9-1HG, NPRL3, ETV5, B4GALT2, HESX1, RPL23AP7, ASB8, CCDC85B, EMP1, AMH, ZC2HC1C, MYL9, ABCC8, ALB, CDK2, CPNE6, ADSS2, ATP6V1D, NRXN2, GK, CLN3,
ECEL1, ALAS1, TRIM2, PECR, AKT1, PSME1, NENF, FBXW4P1, COPB2, OXSM, EVX1, ADAM17, GJD2, DAG1, FXR2, ERBB2, PSME2, DICER1, ELF4, CLDN18, COL4A6, CRYAB, NIBAN1, DKC1, RC3H2,
ACSBG1, AP1M2, GRIN1, CDC25A, CALR, CRYBB1, WASF3, GGA1, HROB, FAM50A, ACAA2, RETREG2, ABCE1, PPIG, AOAH, BIRC2, RADX, CRK, CPSF7, POU4F3, YWHAH-AS1, TENT4A, CSTF1, DLD, ANK2,
PRSS23, ATP6V0A2, CASK, CAPN1, DNAJB1, FYN, ADRB3, ALPG, COL5A1, HSD17B12, CDKL5, CCL13, CAPRIN1, BHLHE40, CHST3, GNB3, CD1B, CEP57, COMT, BBLN, ZNF451, ALOX5AP, ATP5MG, C2CD2, FDFT1,
CHKA, B4GALT7, VCAN, IFRD1, BCL6, GFI1B, LSR, NRAS, CRNN, RAB27A, CMAHP, PTPRC, CEP97, HOXB6, C19orf53, CDC14B, EFNA4, ATRX, CSPG4, NTRK2, ARHGAP33, BFAR, CNTLN, EBP, SACK1E,
PRKACB, GP2, LINC01565, ADAM3A, ACTB, COL10A1, BCAT1, ELAVL4, AJAP1, CTAG2, CLEC5A, CD55, FLAD1
